Organism: Homo sapiens
Source: Enrichr library LINCS L1000 Chem Pert
Set type: genes differentially expressed after treatment with a drug or compound
Resource: https://clue.io/

Up-regulated or higher (46):
ABCC3, ACAA2, ACTL7A, ADAM17, AGER, AGRN, APOBEC3A, ASCC1, ATP6V0E1, AURKA, BMAL1, BRD4, C6orf62, CAPN10, CLOCK, COCH, COPE, COPZ1, CPSF7, CYBB, CYP1A2, DPT, DTX2, ECPAS, FHL1,
HSPG2, IER3IP1, IFNW1, IGF2R, IGFALS, JPH3, KARS1, KDM4A, MAPRE3, MYCBP, NUDT2, PPID, TAF1D, TBC1D16, TBX10, TGM2, TNFAIP8, TSSK2, ULK2, WWC2, ZFAND5

Down-regulated or lower (132):
A1CF ABCC3 ABCF1 ABCG1 ABLIM1 ACAT1 ADAMTSL3 AGRP AJAP1 AKAP13 ALDOC ALKBH1 ANGPTL2 ANKMY1 ANKRD36BP2 ANXA11 ANXA5 APOE APOO AQP1 AQP3 AQP4 ARG2 ARHGAP25 ARHGAP28
ARID5B ARL4D ATG9A ATP2A3 ATP2B2 ATP8B4 BAD BBS9 BNIP3L BSPRY BTG3 CA12 CARMIL1 CASP3 CCHCR1 CCN2 CCND3 CCNT2 CD180 CD6 CEP112 CHI3L1 CHIC2 CNIH1 COPS7A
CSF3 CTSD CYLD CYP27B1 CYP7B1 DAP DAXX DDX4 DHX34 DICER1 DMAC2L DNAH6 DNAJA3 DNALI1 EED EGFR ENTREP3 ESRRA FCER1G FGFR2 FLNB FMNL1 FOXC2 FTCD FUBP3
GABRB2 GALNT2 GJB1 GLYR1 GNPDA1 GRIK1 GUCA1A GZMB HAND2 HEBP1 HIF1AN HK3 HOXD10 HROB HSPH1 IARS2 ICAM1 ICAM3 IGFBP1 IPO13 IQGAP1 JADE2 KLHL21 KXD1 MAMLD1
MNAT1 NALF2 NOSIP NOTCH1 NREP NUSAP1 OPLAH OXA1L PAK6 PFKL PHGDH PLXNA1 PRUNE1 PSMD2 RBM15B RFC2 SIKE1 SLC19A4P SLC22A1 SLC29A1 SLC3A2 SMNDC1 SORBS3 SPAG7 STAT3
STAT5B TFDP1 TMCO1 TMEM109 TMEM97 TP53BP1 ZNF586

Gene list: CPC014 MCF7 6H-ei-156-10.0
